hydrocortisone
Homo sapiens, DSigDB

Evidence: expression signature from Connectivity Map microarrays

Up in MCF7 cells (1):
- IFIT1 (interferon induced protein with tetratricopeptide repeats 1)

Down in PC3 cells (7):
RPLP2 RPL14 SOCS2 NUCKS1 CYP1B1 EEF1D TCF3

Up in PC3 cells (15):
- SNAI2 (snail family transcriptional repressor 2)
- PLAT (plasminogen activator, tissue type)
- PXN (paxillin)
- NNMT (nicotinamide N-methyltransferase)
- YWHAE (tyrosine 3-monooxygenase/tryptophan 5-monooxygenase activation protein epsilon)
- ILF3 (interleukin enhancer binding factor 3)
- MT1F (metallothionein 1F)
- MT1HL1 (metallothionein 1H like 1)
- MT1X (metallothionein 1X)
- DUSP1 (dual specificity phosphatase 1)
- THBS1 (thrombospondin 1)
- SCNN1A (sodium channel epithelial 1 subunit alpha)
- EFNB2 (ephrin B2)
- NOTCH2 (notch receptor 2)
- TLN1 (talin 1)
